NOP9
Homo sapiens, CM4AI KOLF21J CRISPRi Gene Perturbation Atlas, Harmonizome

Up-regulated genes (230):
ACAD8, ACTA1, ADAM7, ADCY6, ADH4, ADIPOR1, ADRA2A, AKR1C2, AKR7A3, ALYREF, AMH, ANKRD53, ANKS4B, APOBEC3H, ARHGAP30, ARHGDIB, ASAH2, ATAD3C, ATOH7, ATP7A, BCAM, BDNF, BHLHE40, C17orf78, C2CD2L,
C5AR1, CACNA2D4, CALY, CAMK2A, CAPZB, CCNE2, CD22, CD300A, CDH24, CERS3, CFAP144, CHADL, CHRD, CHRND, CKLF, CLDN22, CLDN3, CLEC4D, COL6A3, CPA2, CXCL6, CXorf58, CYB5D1, CYP2E1, CYP2J2,
CYP2W1, DAPP1, DAXX, DGUOK, DHRS9, DKK1, DNMT3L, DYDC1, EEA1, EEF1A1, EEIG2, EIF2AK1, EIF4E, ELFN1, EPHA10, EPHB3, ERBB2, ESR1, FCN3, FCRL1, FTL, GABRG1, GGT5, GH2, GIMD1,
GINS2, GOLGA6D, GPR150, GPR161, GPR33, GPR75, GPRC5A, GRIA4, H3C14, HGD, HIGD2A, HLA-DPA1, HP, HRCT1, HSD3B7, IGIP, ITGA8, ITGAL, IZUMO3, KCNE4, KCNH2, KCNJ13, KIAA1755, KISS1, KLLN,
KRT222, LEFTY2, LGSN, LHFPL7, LIPF, LIX1L, LOC114841035, LOC124902436, LPO, LRRC3, LRRC56, LRRC73, LRRC74A, LRRTM2, LTB4R2, MAJIN, MAMDC4, MAP3K12, MCHR1, MFAP5, MINDY4B, MROH6, MRPL22, MSLN, MSMP,
MSR1, MUC22, MYL4, NAA40, NACA, NDUFC2, NELFCD, NIBAN3, NLRP10, NME1, NMUR1, NPIPA6, NT5DC4, OR1F1, OR52A1, ORM2, OTP, P2RX1, P2RX2, PCDHB13, PDCL, PENK, PEX16, PF4V1, PHOSPHO2-KLHL23,
PIK3R6, PLA2G5, PON1, POU4F1, PPME1, PRKAR2B, PRSS33, PRTG, PSMA1, PSMA4, PTCRA, PTGDS, RAB36, RAC1, RASL10A, RBX1, RCN2, RDH16, RFPL1, RGPD5, RGS22, RNF113B, RNF39, RORB, RPL12,
RPL22, RPL29, RPL35A, RPRML, RPS27A, RRP9, RSPH10B2, RSPH14, SCD5, SCRN2, SEC61G, SEPTIN4, SH2D6, SHLD2, SIGLEC7, SLC17A3, SLC34A2, SLC6A3, SLC9A2, SNU13, SPEF1, SSX5, ST6GALNAC2, TAF9, TECTA,
TGM6, TMEM171, TMEM229A, TMOD4, TMSB4X, TNXB, TRIM74, TRIM9, TSGA13, UBA52, UBA7, UBE2V2, UPK3B, UQCC6, UQCRB, VEGFA, VPREB3, VSTM1, VWA3A, VWA5B2, VXN, WFDC11, WFDC6, WFDC8, WNK3,
WNT16, YIPF3, ZMPSTE24, ZNF547, ZSCAN4
